Organism: Rattus norvegicus
Source: Enrichr library DrugMatrix
Set type: genes differentially expressed in rat or human cells and tissues after a compound
Resource: https://ntp.niehs.nih.gov/drugmatrix/

Up-regulated or higher (291):
Slc25a45, Cpa3, Haao, Macrod1, Rab29, Os9, Slco1a8, Aspg, Nherf1, Lrpap1, Mccc1, Dennd6a, Tob2, Cdhr5, Napa, Dab2ip, Herpud1, Tarbp2, Nptxr, Cotl1, Rpl12, Prss8, Grpel1, Pitpnm1, Cops4,
Nr1h4, Unc50, RGD1564906, Tmem50a, Ndufa3, Il4r, Apoe, Tle5, Tgm2, Lamtor1, Pdzk1ip1, Thada, Med25, Lhpp, Cfl1, Gprc5c, Rps6, Tyro3, Smad5, Tsku, Ethe1, Bckdhb, Acly, G6pc1, LOC690109,
Hspbp1, Slc38a3, Gucy1b2, Stx5, Higd2a, Ogfrl1, Gng13, Lamp1, Eif3h, Ezr, B3galnt1, Decr1, Abhd14a, Agpat1, Cxcl12, Ap2m1, Gbe1, Cox7b, Plcg1, Slc22a12, Cndp1, Arl2bp, Gdi2, Tagln2, Enpep,
Oplah, Ftcd, Rps17, Wbp2, Rbbp7, Irak1, Ipmk, St3gal6, Kgd4, Kmt2b, Hspbap1, Cog2, Rab11fip5, Hspa8, Rap1gap, LOC685548, LOC100125365, Vim, Slc19a1, Cox5a, Son, Ube2b, Psph, Mif, Rpl39,
Calm3, Klf9, Slc6a18, Gpx3, Slc25a25, Akt2, Ca3, Cops6, Acadvl, Klk1b3, Ptpa, UGT1A6, Ephx2, Gadd45a, Tgoln2, Rpl10, Slc22a2, H1f0, Zfp36, Rin2, Akr1a1, Cd74, Btbd2, Snx5, Tcea3,
Tpt1, Mtarc2, Pcbp4, Etnk1, Acaa2, Ak2, Rbm18, Wbp1l, Trpm7, Slc7a12, Akr7a3, Cisd3, Cpeb4, Slc3a1, Acadm, Spns1, Fahd2a, Abcb6, Zfp354a, Osgin1, Srrm1, Gda, Psmd11, Cdc50a, Amacr,
Ubl3, Tcp1, Pnpla2, Dus1l, Depp1, Cuta, Dram2, Emc3, Ppfia4, Glb1, Nsa2, Rps20, Pah, Dao, Itpa, Scnm1, Laptm4b, Sctr, Dusp11, Hacl1, Rab17, Mfn2, Cd36, Gem, Cldn3,
Dpm2, Nat8f3, Diaph1, LOC302085, Fbxw5, Slc13a2, Eif5, Rps10, Flna, Acsm2, Retsat, C5h1orf210, Dlg1, Tmlhe, Mecp2, Anp32a, Cstb, Ugdh, Tmem223, Gss, Ppp2ca, Gclm, Slc22a1, Luc7l2, Itprid2,
Irf2bpl, Usp2, Bend5, Btg2, Cyp2c6, Prelid1, Gamt, LOC103690178, Slc25a30, Stard10, Atp5mc1, Cryz, Tst, Tln1, Trak1, Tmem51, Hpn, Eif4a1, Gclc, Tpcn1, Alad, Hbs1l, Rbis, Rpl32, Rpl6,
Slc9a3, Dlc1, Thnsl2, Psmc2, Iah1, Hexa, Mgat1, Fcgrt, Hypk, Cx3cl1, Dcn, Eef2, Per1, Camk2n1, Stt3b, Acss2, Rps15, Scn1b, Lrp2, Adora3, Agxt2, Gsta2, Furin, Fbln5, Rho,
Manba, Kcna2, Dpp4, Timm13, Clk4, Plec, Myh11, Pnrc1, Xylb, Alb, Pttg1ip, Nomo1, Usp40, Arhgap21, Jun, Src, Ctsl, Hnmt, Mpp1, Fgf9, Khk, Txnip, Pgcka1, Adh1c, Tns1,
Hnrnpm, Slc17a5, Arl1, Slco1a1, Sypl1, Glmp, Pmpca, Cnn3, Atp5mc2, Eps8, Acaa1b, Tff3, Trim35, Fbp1, Odc1, Gstp1

Down-regulated or lower (309):
Atp5f1a, Eci3, Tomm22, Vdac2, Id3, Clta, Tmem222, Nrep, Atp5f1d, Alas2, Pon2, Actr10, Pitpnb, Notch2, Ddc, Calml4, Pgam1, Esd, Rps19, Mrps12, Vdac3, Hspa5, Txn1, Nme2, Stmn1,
Dstn, Tmed2, Anpep, Tomm20, Aldh6a1, Cxxc5, Bckdk, Tfrc, Psma1, Me1, Zc3h15-ps3, Stard7, Sub1, Tpm4, Osbpl9, Mdh2, Adss2, Prph, Arf4, Hmgb1, Eef1g, Il33, Cd63, Pts, Znrf1,
Slc25a20, Pan3, Glul, C13h1orf116, Mpc1, Hmgn1, Nudt4, Dusp7, Mrps23, Grhpr, Cops9, Mcrip2, Uqcrc2, Tram1, Bzw1, Nop10, Uqcrh, Pabir1, Cycs, Ndufb11, Pck1, Rheb, Wsb2, RGD1561181, Tnc,
Slc25a3, Immt, Itgb1, Ndrg1, Psmb4, Ybx1, Ndufv2, Psmc1, Hibadh, Adi1, Ppp2r1b, Acp2, Egf, Fam89b, Atp1b3, Cdc42, Ppp1cc, Ip6k1, Popdc2, Fth1, Coa5, Chd1l, Nedd4l, Atp6v0e2, Bsg,
Slc35b3, Cxcl16, Cul3, Canx, Sostdc1, Fmo1, Samm50, Dpys, Rmnd5a, Apeh, Srsf11, Pnrc2, Mpnd, Prxl2b, Atp6v0b, Dnajc9, Atp5pb, Ppp2cb, Mrps7, Tubb5, Ninj1, Tmem183a, Ptpn11, Btbd1, Ctbp1,
Spp1, Tagln, Mrfap1, Hao2, Copb2, RGD1565157, Eif2s2, Bdh2, Glod5, Slc4a4, Xpo7, Lias, Cp, Npc2, Stmp1, Pole4, Pgrmc1, Nnt, Proc, Gc, Ywhag, Stat3, Cisd1, Nit2, Ldhb,
Tubb4b, Psat1, Tardbp, Gstm1, Gsta3, Tsen34, Hnrnpa1, Cmbl, Apcs, Timm8a1, Mrpl15, Ttc1, Ndufb8, Epcam, Bcas2, Slc25a10, Abhd14b, Mtch2, C18h18orf32, Ctsh, Spp2, Rraga, Mrpl9, Phb2, Kmt5c, Raly,
Timm22, Tceal9, Cyp4a8, Serp1, Slc38a2, Rpl23, Ldha, Ptgds, Gk, Selenow, Gabarap, Apoo, Bkgd, Swi5, Trim28, Selenop, Ewsr1, Tmpo, Sparc, Cltrn, Rpsa, Fam120a, Serf2, Tmem14c, Eef1b2,
Gspt1, Mrps35, Pfdn5, Pdia3, Tnni3, Pyroxd2, Ndufs7, Scoc, Ppp1r1a, LOC100910973, Psma6, Dst, Snw1, Ndufa10l1, Psme1, Gatm, Mrpl18, Folr1, Lyz2, Slc29a3, Mrpl28, Pecr, Rhot1, Atp5f1c, Acy1,
Cox7a2l, Psmd12, Mgst1, Atp6ap2, Sdhb, Hsbp1, Bri3, Ddx27, Ggh, Use1, Ldhal1, Skap2, Umod, PTHR1, Bet1, Igfbp5, Defb1, Calb1, Nap1l4, Ccni, Clp1, Ndufb5, Atp6v1f, Tspan3, Eif4g2,
Pdzd11, Supt16h, Atp5po, Comt, Micos10, Fmo3, Cyp2e1, Nit1, Ibsp, Rpl29, Pgk1, Rida, Rere, Msmo1, Acadl, Sult1a1, Tmbim6, Zfx, Mrps16, Mgat3, Rnf19a, Ogt, Chpt1, Ren, Wdr13,
L3hypdh, Ivns1abp, Pfdn1, Chst10, Ptpn18, Mrpl17, Sdhd, Mat2b, Tacr1, Mtss1, Brk1, Pnp, Echs1, Psmb2, Ccdc47, Ran, Plau, Vps29, Idh3g, Atp1b1, Kank1, Zfp638, Prodh2, Ube2z, Isoc2b,
Smpd1, Polr2g, Ankrd13c, Plekhb2, Hnrnpk, Atp5mc3, Dnaja2, Calm2

Set: Norfloxacin-1500 mg/kg in CMC-Rat-Kidney-3d
